Gene list: CPC019 VCAP 24H-BRD-K55827386-10.0
Species: Homo sapiens
Database: Enrichr library LINCS L1000 Chem Pert
Set type: genes differentially expressed after treatment with a drug or compound
Resource: https://clue.io/

Up-regulated or higher (55):
ABR, ADCK2, ADCY9, ADCYAP1, ADRA2B, AKT1, APAF1, APOE, ARHGAP22, ARTN, ASCC3, ASPN, ATP5PD, BLNK, BLOC1S1, BMAL1, CALM1, CCDC144A, CCKAR, CCL5, CCNA2, CD40, CD8B, CDKN2D, CFH,
CGGBP1, CLEC11A, COX7A2, CRB1, CREB1, DDR2, EHMT1, ENSA, EPHA3, ESYT1, ETAA1, FFAR2, GNG5, GOLGA1, GPER1, HESX1, IL17RC, IQGAP1, KHDRBS3, MELK, MTCL1, NPR2, NR0B1, NRSN2, NRTN,
OXCT1, PKP3, PLS1, PPIL2, PPP1R14B

Down-regulated or lower (18):
- ABHD2 (abhydrolase domain containing 2, acylglycerol lipase)
- DDX19A (DEAD-box helicase 19A)
- DNAJC9 (DnaJ heat shock protein family (Hsp40) member C9)
- DPP6 (dipeptidyl peptidase like 6)
- EED (embryonic ectoderm development)
- ELP1 (elongator acetyltransferase complex subunit 1)
- FOLH1 (folate hydrolase 1)
- GOLPH3L (golgi phosphoprotein 3 like)
- HLA-DRA (major histocompatibility complex, class II, DR alpha)
- KLHL27 (kelch like family member 27)
- MBNL2 (muscleblind like splicing regulator 2)
- PRKACA (protein kinase cAMP-activated catalytic subunit alpha)
- RFX5 (regulatory factor X5)
- SHB (SH2 domain containing adaptor protein B)
- SMNDC1 (survival motor neuron domain containing 1)
- TENT4A (terminal nucleotidyltransferase 4A)
- TLE1 (TLE family member 1, transcriptional corepressor)
- TPD52L2 (TPD52 like 2)
